Gene list: Genes Down-Regulated In HD Markers In Human Caudate Nucleus (HG-U133A) E-AFMX-6
Species: Mus musculus
Database: Enrichr library HDSigDB Mouse 2021
Study: E-AFMX-6
Set type: gene signatures collected for Huntington's disease research
Resource: https://www.hdinhd.org/

Genes (301):
Svip, Hook1, Pcdh7, Apba1, Nceh1, Faxc, Sez6, Gpr155, Atp2b2, Arhgap32, Lrrc7, Gskip, Gpr137c, Tbrg1, B3gnt2, Acsl6, Rnf150, Dcc, Etnk1, Mpc2, Phf20l1, Cdh8, Cmpk2, Synpr, Lrrtm1,
Gabra1, Unc80, Sytl5, Glrb, Adam23, Tmem200b, Dach2, Nxph1, Ndrg3, Susd4, Tdrd9, Arpc5l, Slc35d3, Sorcs1, Hs6st3, Aff3, Svop, Adcy1, Cplx2, Gabrd, Trerf1, Syne1, Rbm20, Jcad, Neto2,
Cpne5, Ola1, Foxp1, Rnf112, Tmem196, Unc5a, Mpp7, Stxbp5l, Parm1, Prkcb, Eif5a2, Robo2, Lrrn1, Dgke, Arglu1, Inpp4a, Ralgapa2, Rasd2, Bend6, Plcxd2, Ncs1, Shank2, Syt4, Tenm2, Kcna1,
Snrpn, Trappc11, Ypel1, Rbfox3, Xkr4, Cox7b, Zdhhc23, Slitrk4, Cacnb4, Rab39b, Dok6, Arhgap20, Prrt1, Sgip1, Rundc3b, Gria2, Tusc3, Jph4, Flt4, Abracl, Klhl13, Bcl11b, Plekha6, Plppr5, Sowaha,
Golt1a, Carnmt1, Trnp1, Cpne4, Mettl9, Rerg, Ociad2, B4galt6, Kcnip4, Oprk1, Sphkap, Pcdh20, Caln1, Mal2, Vat1l, Brwd1, Prkcg, Akap5, Asphd2, Gucy1a1, Lrrc4b, Bcl11a, Dtnbp1, Rab9b, Adcy5,
Ssbp2, Lrrc4c, Elmod1, Abhd12b, Prkag2, Csrnp3, Slc35f3, Pde7b, Jph3, Hs3st4, Bag4, Scn4b, Il17ra, Fbxl16, Pkia, Lhfpl3, Gpr158, Gabrb2, Homer1, Celf5, Cacna1b, Plxna4, Ephx4, Sez6l2, Jph1,
Sh3rf2, Lonrf2, Kif5a, Bcat1, Bbs7, Arhgef7, Micu3, Cyp4x1, Reps2, Cntnap3, Arhgap26, Epha4, Kcnip2, Sorbs2, Scn2a, Agap2, Dio2, Camk1d, Nbea, Rbfox1, Ppargc1b, Mxra7, Tespa1, Marchf4, Yjefn3,
Kctd4, Celf4, Map4, Fgf14, Pitpnm3, Macrod2, Camk2n1, Lmbr1, Nedd4l, Syt13, Agap3, Nexmif, Krt222, B3galnt1, St8sia3, Arl6, Syn2, Igfbpl1, Hs6st2, Dclk1, Negr1, C1qtnf4, Trappc6b, Wipf3, Ksr2,
Prickle1, Gng7, Necab1, Pcp4l1, Scn8a, Myo5a, Smoc2, Ppp4r4, B3glct, Rgs7bp, Gpr85, Tmem130, Prmt8, Glt1d1, Ccdc34, Jakmip1, Scai, Chrm1, Sgtb, Kifc2, Ccdc88c, Vstm2a, Itfg1, Pdp1, Slc25a23,
Cnksr2, Mzt1, Gria3, Map7d2, Nrxn3, Neto1, Hs3st5, Sh2d5, Gabra4, Dgki, Cracdl, Rps6ka6, Kcnma1, Syndig1l, Camk4, Slc25a27, Frmpd4, Pwwp2b, Erich3, Rgs8, Ube2ql1, Exosc6, Dpp6, Kcnq5, Sub1,
Ctxn1, Csmd1, Grin2a, Gdap1, Akap12, Slc32a1, Rims1, Osbpl8, Hace1, Fbxo16, Cdc50a, Pgm2l1, Adrb1, Cacna1e, Lratd1, Map2, Dlx6, Fras1, Pianp, Dach1, Far2, Lnx1, Strip2, Ppp1r1a, Tlnrd1,
Nrsn1, Cplx1, Ppp1r1b, Foxp2, Tmem132b, Mkks, Pacsin1, Tanc2, Ablim2, Ephb1, Epha7, Arpp21, Dgkh, Meg3, Ptpn5, Scn2b, Sema6b, Prkaa2, Ddx54, Ngef, Onecut2, Egr1, Klhl29, Gabrb3, Vps13a,
Slc2a13
